# CPC014 MCF7 24H-BRD-K70161581-10.0

Organism: Homo sapiens
Source: Enrichr library LINCS L1000 Chem Pert
Set type: genes differentially expressed after treatment with a drug or compound
Resource: https://clue.io/

Up-regulated or higher (98):
- AASS (aminoadipate-semialdehyde synthase)
- ABCA1 (ATP binding cassette subfamily A member 1)
- ABCA4 (ATP binding cassette subfamily A member 4)
- ABCF2 (ATP binding cassette subfamily F member 2)
- ACAA2 (acetyl-CoA acyltransferase 2)
- ACVR1 (activin A receptor type 1)
- ADH5 (alcohol dehydrogenase 5 (class III), chi polypeptide)
- ADSL (adenylosuccinate lyase)
- AK2 (adenylate kinase 2)
- AKT1 (AKT serine/threonine kinase 1)
- ALG12 (ALG12 alpha-1,6-mannosyltransferase)
- AMDHD2 (amidohydrolase domain containing 2)
- APBA1 (amyloid beta precursor protein binding family A member 1)
- APC2 (APC regulator of Wnt signaling pathway 2)
- APEH (acylaminoacyl-peptide hydrolase)
- ARF6 (ARF GTPase 6)
- ARHGAP19 (Rho GTPase activating protein 19)
- ARHGAP22 (Rho GTPase activating protein 22)
- ASIC2 (acid sensing ion channel subunit 2)
- ASMTL (acetylserotonin O-methyltransferase like)
- ATP6V0A2 (ATPase H+ transporting V0 subunit a2)
- ATXN10 (ataxin 10)
- ATXN2L (ataxin 2 like)
- BIRC2 (baculoviral IAP repeat containing 2)
- BTBD3 (BTB domain containing 3)
- BTN2A2 (butyrophilin subfamily 2 member A2)
- C19orf53 (chromosome 19 open reading frame 53)
- CAPG (capping actin protein, gelsolin like)
- CAPZA2 (capping actin protein of muscle Z-line subunit alpha 2)
- CDKN2A (cyclin dependent kinase inhibitor 2A)
- CDKN2D (cyclin dependent kinase inhibitor 2D)
- CEP72 (centrosomal protein 72)
- CEP76 (centrosomal protein 76)
- CHMP1B (charged multivesicular body protein 1B)
- CLN8 (CLN8 transmembrane ER and ERGIC protein)
- CNPPD1 (cyclin Pas1/PHO80 domain containing 1)
- CPD (carboxypeptidase D)
- DCAF6 (DDB1 and CUL4 associated factor 6)
- DCK (deoxycytidine kinase)
- DLGAP1 (DLG associated protein 1)
- ENDOU (endonuclease, poly(U) specific)
- ERAL1 (Era like 12S mitochondrial rRNA chaperone 1)
- ERBB3 (erb-b2 receptor tyrosine kinase 3)
- FAH (fumarylacetoacetate hydrolase)
- FAIM (Fas apoptotic inhibitory molecule)
- GNL3L (G protein nucleolar 3 like)
- GRN (granulin precursor)
- GTF2H3 (general transcription factor IIH subunit 3)
- GUF1 (GTP binding elongation factor GUF1)
- H2BC8 (H2B clustered histone 8)
- HBB (hemoglobin subunit beta)
- HEBP1 (heme binding protein 1)
- HLA-DRB4 (major histocompatibility complex, class II, DR beta 4)
- HLTF (helicase like transcription factor)
- HNRNPA3 (heterogeneous nuclear ribonucleoprotein A3)
- HOMER2 (homer scaffold protein 2)
- HUNK (hormonally up-regulated Neu-associated kinase)
- IDUA (alpha-L-iduronidase)
- IFT122 (intraflagellar transport 122)
- IGF1R (insulin like growth factor 1 receptor)
- IGSF9B (immunoglobulin superfamily member 9B)
- IQGAP1 (IQ motif containing GTPase activating protein 1)
- JUN (Jun proto-oncogene, AP-1 transcription factor subunit)
- KATNA1 (katanin catalytic subunit A1)
- KCNJ12 (potassium inwardly rectifying channel subfamily J member 12)
- KIR2DS5 (killer cell immunoglobulin like receptor, two Ig domains and short cytoplasmic tail 5)
- MOCS2 (molybdenum cofactor synthesis 2)
- MYO1F (myosin IF)
- NKAPD1 (NKAP domain containing 1)
- NR1H2 (nuclear receptor subfamily 1 group H member 2)
- PAX4 (paired box 4)
- PEBP1 (phosphatidylethanolamine binding protein 1)
- PKLR (pyruvate kinase L/R)
- PLCE1 (phospholipase C epsilon 1)
- PPFIBP2 (PPFIB scaffold protein 2)
- PPP1R7 (protein phosphatase 1 regulatory subunit 7)
- PPP2R5D (protein phosphatase 2 regulatory subunit B'delta)
- PRPF18 (pre-mRNA processing factor 18)
- PSMB8 (proteasome 20S subunit beta 8)
- PTK2B (protein tyrosine kinase 2 beta)
- PTMA (prothymosin alpha)
- REEP4 (receptor accessory protein 4)
- SH3BP5 (SH3 domain binding protein 5)
- SHC1 (SHC adaptor protein 1)
- STIMATE (STIM activating enhancer)
- SYK (spleen associated tyrosine kinase)
- TANK (TRAF family member associated NFKB activator)
- TBC1D1 (TBC1 domain family member 1)
- TENT4A (terminal nucleotidyltransferase 4A)
- TLCD3A (TLC domain containing 3A)
- TMEM59L (transmembrane protein 59 like)
- UGT8 (UDP glycosyltransferase 8)
- WNT7A (Wnt family member 7A)
- WSB2 (WD repeat and SOCS box containing 2)
- ZWILCH (zwilch kinetochore protein)
- ZWINT (ZW10 interacting kinetochore protein)
- ZXDB (zinc finger X-linked duplicated B)
- ZXDC (ZXD family zinc finger C)

Down-regulated or lower (55):
ADCY1, ADI1, ANKRD36BP2, ANXA5, AOAH, AP3S2, ASB1, ATP6V1D, BAD, BASP1, C6orf62, CAPNS1, CAPRIN1, CCDC33, CCT5, CD4, CD7, CD86, CDC25A, CDH1, CELA2B, CNIH1, CNN3, DAXX, DCP1A,
DHRS2, DNAH17, DNAJC4, EIF4EBP1, FGFR2, FKBP4, GFI1B, GPD2, GPR161, GPRC5B, HPGDS, MNAT1, NET1, OXCT1, PIK3R3, PRB1, PRDX6, RAB3GAP1, RETREG2, SQSTM1, TARBP1, TFDP1, TIMM17B, TMEM242, TOR1A,
TRAPPC6A, ZMYM2, ZNF783, ZNHIT2, ZNHIT6
